Organism: Homo sapiens
Source: Enrichr library L1000 Kinase and GPCR Perturbations
Set type: genes differentially expressed after knockdown, knockout, mutation or overexpression of the named gene
Resource: https://clue.io/

Up-regulated or higher (300):
SLCO1A2, MYO1D, KIAA1614, CANT1, SLC6A12, LOC441601, HMGXB3, DIDO1, PFKFB2, PDE1C, DIS3, KCNJ5, THBS3, HEY2, ASCL3, GSN-AS1, MRPL40, EXOSC4, DNAH3, STIM1, PDHB, MVK, APAF1, ZMAT5, SRY,
TRA2A, HHIPL2, MRPS16, ZNF384, LDHC, PEX11A, CDK5RAP2, KDM5A, PILRB, KLF12, HCG4, RENBP, AGPAT3, TRAPPC9, GCLC, HSPD1, NDUFA2, UBTF, MED25, TRPC2, COPS4, RNASE4, CYLD, NRSN2, RUSC2,
MAU2, SAP30BP, ZNF324B, CACFD1, SORBS2, ADAP2, HAP1, MAP4K1, GOLGA1, HYMAI, TSC22D3, PCDHA2, LILRB5, AVPR1B, ATP10B, SERPIND1, TBC1D2B, THTPA, METTL25B, SLC1A4, KLHL28, BTN3A2, FXR1, DXO, ALX3,
SMG6, TRPV5, RGS11, CEBPE, HMGN5, GOLGB1, UBE2D4, XPNPEP3, ASMTL-AS1, EIF4G1, ME2, CD40LG, SETDB1, TUB, TMEM186, EIF3M, RABGGTA, UFC1, PIN4, VAV3, VAC14, EOLA1, CXXC4, HTR4, SLC66A3,
APOL5, KRI1, SGCD, MOK, NPPA, DNM2, ASXL1, KHDC4, PIAS1, TMEM53, DRC4, TSSK2, SNORA21, NMUR1, CYP19A1, GCN1, SUPT5H, EIF2B3, ADCY9, KCNA4, UCP3, PPP1R10, PITPNM3, ZNF589, ZIC4,
NRG2, KCNK13, HACL2, DEFA5, RNF220, MLX, SLCO2A1, PLAC1, RPP40, PIGO, GP1BA, RRP12, KANK1, CMKLR2, ADRA2B, ATP10A, GJD2, EMC3, SSTR3, SLC1A2, CNNM2, BMP10, CCL13, PCDH12, HOXD9,
RPL23A, RTF1, KCNS1, ATXN8OS, ECEL1, UBQLN4, DAP3, PLXNB2, B9D2, VPS53, PCDHB1, CATSPERZ, ERI2, ADRB3, ATP4B, DCAF13, AURKC, APOL6, CHERP, CTLA4, GSE1, STXBP5L, SOX18, PPP3CC, EP300,
TMEM87A, PDE6G, MRNIP, PLCB2, LIPC, FABP2, ABCC6, IQCK, ANAPC5, CRTC1, H2BC12, OR1F2P, NDUFB3, CEACAM6, TP53I11, DNAAF5, ORMDL2, IFT122, IBA57, TCEAL4, MPIG6B, CHRNB2, ATP5MC1, SHLD2, FRAS1,
SIGLEC7, WIZ, LAX1, FSCN3, MC3R, EIF3L, SYNGR1, TRADD, PLXNB1, BHMT, TNFSF11, MRPL42, DRD5, CDK20, ERGIC3, SH3GL3, FLJ11292, RECQL5, DERL2, TECR, SLC52A1, KDM5C, WDR73, SH3BP5, ATP6V1D,
FBXL15, NPIPB3, UBE3B, EOLA2, ARAP1, CCPG1, RAMP2, PDYN, BCAS1, USP29, RASA4, KIR3DL3, SASH1, ICE2, PEF1, TSPAN1, HNF4A, RUSF1, TARS2, WDR46, RPP38, NTSR2, IFT74, POLRMT, EID1,
CPSF1, MPPED1, MMP17, NDUFA10, RNF13, CASP9, OR10H2, TRAP1, HOXC8, ACBD4, ERMP1, HLA-DOA, PAX7, ECSIT, SHBG, ITFG1, KHDRBS2, OR2F2, LYPLA2P1, GPS2, MTMR14, LINC00472, SKAP1, DMPK, FTO,
RPS10, GDF5, IL25, ACTR1A, ZNF516, ALX1, POLR3E, SLC25A4, PPP2R5A, SLC35A3, ALAS1, CRYAB, METAP1, LNPEP, TNRC6B, SPEN, XPNPEP1, BAZ2A, LAGE3, DAXX, PAPPA2, OR7C2, ZNF839, PCSK6, HS6ST1

Down-regulated or lower (300):
RBM15B, HTR5A, ADAM7, PCDHGA11, KIF24, STEAP1B, RPIA, RBMXL2, FBXO22, CPLX2, MYH15, WDR4, PLIN2, RS1, EPM2A, KRT8P12, NSD3, TLR4, FZR1, RHAG, STAU2, F2RL3, GIPR, PEMT, CCDC86,
DIAPH1, UNKL, DNM3, KPNA3, RIMS3, CDC25A, LBR, FCN3, PCNA, USP21, ANTXR1, ITGB5, MYCBP2, STX3, ZNF549, NR2C2, DSPP, SNRPA1, MALT1, GABRQ, GAR1, IGFBP6, ZNF281, UBASH3A, PPP2R2D,
TIMELESS, ST8SIA2, GTF2H4, NKX6-1, SPRY4, RGS7, THAP12, PPP2CA, GAPVD1, FRS2, LIMS1, TADA2A, AMDHD2, TIMM9, LOC400084, WDR76, EFNA2, UCHL3, DGKQ, RPS29, ATF2, NCBP3, TONSL, NUP160, KIAA0408,
CENPA, LRRC41, SPRED2, CDC42, SKP2, ADORA1, PCNX2, PRDM16, PCMT1, ARPP19, HMCES, UBE2M, TPRA1, FOXJ3, SLC35F5, TBC1D8B, SMAD2, SCN2B, ASB1, MORF4L1, DLD, KHSRP, E2F6, HMGA1, COA1,
RPS9, MSX2, DONSON, ABL2, BIRC2, KISS1, LIPE, NUFIP1, TREX2, EEF1AKMT2, CAMK2B, TGFBR1, SLC1A7, ACOT8, MYT1, ROS1, DERA, RANGAP1, PPIA, NDUFAF5, FABP7, ADRA1D, ZNF771, TREH, EXOG,
LRRC75B, CCN1, RNF141, SURF2, SNTB2, RETREG1, RPS6KA3, SNRPB2, MMP16, ZPR1P1, HTR1D, ANKRD2, MOB1A, RNF6, LIMD1, FOXL1, RPN1, PLEKHA8P1, CDC45, REL, PDE3B, CRYBG2, ITGA2, PATJ, ENO3,
LPAR2, IQCH, ZFR2, MAPKAPK2, SRRM1, STMN1, GDF11, GMNN, RRP15, ST6GAL1, SP140, KCNC2, ZNF22, GHSR, TXNDC9, RPS4X, TRABD, GPR25, IL37, C1QL1, EEF2KMT, PLPBP, RADX, TYMS, CNTNAP3B,
ZNF639, GRM8, SLC25A42, CD164, POU2F3, ASCC1, NPTXR, CBFB, SHH, NAAA, CCDC82, NFKBIA, RCAN1, CBX2, FGF18, ILK, GRIN2D, RBPJL, PAQR6, PMP2, POLD1, LMTK2, MARK1, AFF1, BICD2,
LMX1B, TBL1Y, CDKAL1, ASIC4, DNMT1, TNP1, CHRD, LCAT, EEF1A1, THAP1, MKKS, RPLP0, RAD9A, ADARB1, BAG5, MELTF, RAB3D, LRRC8E, SQSTM1, KLHL23, DCAF17, THAP9, RUNX1T1, KIF25-AS1, BNIP1,
CD80, IL17A, SLC4A5, EMSY, ATP11A, PTPN21, MBOAT7, ALX4, PDGFB, AMOT, TSPAN14, STAMBP, SZRD1, DEFB126, PPM1D, RPL39, PRP4K, IRS4, HSP90AA1, TCL6, SYN3, CHML, FAM215A, AKAP11, FKBP1A,
TAL1, ARHGEF3, SYT1, ZNF107, TNP2, MMD, LYRM4, PLXNA2, TEX28, MTHFR, FOSL1, SLC6A2, LZTS1, LOC646934, KMT5A, FBXO41, PLEC, APC2, STMN3, GJC1, RPS15A, IPO4, SUMO1, PAICS, DHX34,
IL4, TUBB1, LIMK1, CYP2R1, C10orf88, ETV4, CLDN9, BTN2A3P, WDR62, CLASP1, CYP39A1, ATAD5, L3MBTL1, ARAP3, GNG10, MAP3K9, OR7E19P, PANX1, SEPTIN8, TMEM50A, KCMF1, THAP11, DMD, TMX1, SLURP1

Gene set: CXCR2 knockdown 96h MCF7
